Gene set: LJP005 MDAMB231 3H-TG-101348-0.37
Species: Homo sapiens
Database: Enrichr library LINCS L1000 Chem Pert
Set type: genes differentially expressed after treatment with a drug or compound
Resource: https://clue.io/

Up-regulated or higher (31):
BNIP3L, YBX3, SERPINF1, SST, LSM5, SMC1A, CDKN1B, LAPTM4B, MAP3K8, CHAC1, F13A1, KLK5, HSPA6, POLG2, IGFBP2, DDIT4, CFB, HPGD, PRKAR1A, COL3A1, KRT7, KRT23, SERPINB2, CD24, RNASE1,
APOD, P2RY14, JCHAIN, MKNK1, TUBA1A, TMSB15A

Down-regulated or lower (35):
LTF, GATA2, CCND2, EIF1AY, SORL1, BHLHE41, THBS1, ADRB2, CST1, MAGEA3, POSTN, NRCAM, ANGPT1, MAP7, MARCKS, BMP2, ITGA6, AOC1, NRN1, H2AZ2, BMP4, JAG1, RARRES2, MYH10, JUN,
SERPINA1, FZD7, PIR, SUB1, SATB2, CAV2, MT1M, MTFR1, BGN, SDC1
